# GSE155031 6 V 0 DEXTRAN HUMAN

Organism: Homo sapiens
Source: Enrichr library RummaGEO DrugPerturbations 2025
Set type: genes differentially expressed after treatment with a drug or compound
Resource: https://rummageo.com/

Up-regulated or higher (711):
CASP8, EIF2B2, IL22RA1, ADAM21, LHX8, SLC28A3, CDKN2A, MYH7, MITF, PATL2, TAF12, KCNJ9, CXCL11, MORC2, CXCL9, USP18, SP140L, CCDC194, PARP8, CARD8, CSTF3, SLC30A4, ZMYND15, NCOR1, FRRS1,
NLRC5, H2BC5, YEATS2, LARS2, WHAMM, VEGFD, ANO5, TRIM56, OMA1, ACSL5, PRUNE1, ISG20, TMEM229B, AGPAT4, GLIPR2, DDIT3, MAOB, ABHD2, KCNJ8, TEP1, CTSS, ECM2, HLA-DOB, TNNC1, NRP1,
C15orf40, KIF13B, EPB41L4A, GSAP, NQO1, DUSP4, AKAP14, GOLM1, APOBEC3G, NSUN4, PSMB9, ATXN7L1, L3HYPDH, DENND5A, UNC79, DYNC1I1, CFH, SEMA6A, RGS16, NBAS, JAK2, ZCCHC2, RNF13, IKZF4, NYAP2,
LZTS1, ZC3HAV1, PEX5L, RTP4, SYT4, PTPRD, OASL, ATP10D, SYNM, PTPRM, MYD88, FAM229B, PSMB8, IL7, WDR64, PXMP2, NTNG2, SLC27A2, SOCS1, ASCL3, ITPR1, ICAM1, IL18BP, HAND1, DCAF5,
GALK2, LRP1B, IRF9, VWA3B, AHSA1, DGLUCY, ACSS1, SP100, CCSER1, XAF1, LCP2, FBXO6, TRMT44, P2RY6, ABCB1, KALRN, CCBE1, IFI30, WDFY1, CXCL16, BEST1, RIN2, NFS1, ELMOD1, CIITA,
RSAD2, LDLRAD4, EIF2AK2, SLC44A3, CYSLTR2, RGS8, GRIK1, RARB, HAPLN3, DOCK9, GDF11, CALCOCO2, FZD5, GLRX, XRRA1, CSF1, IFI16, PLAAT3, BCL6, ADM, MAPK10, CAVIN2, TRIM21, GPR107, LOC100533997,
ERAP1, LEFTY1, IFIT5, PDGFRL, KAT6B, NMNAT2, MVP, S100PBP, SPTLC2, HLA-E, FTH1, SLC35D3, SERINC5, HELZ2, ARHGEF28, TBX19, PTTG2, IFIT1, GBP2, PDE11A, PLA2G1B, LRRC37B, H2AC6, SHFL, CD274,
UBE2L6, CA8, DNAI4, RCN1, RNF114, SCD, GBP5, ALDH1L2, P2RX7, S1PR3, SQOR, DPAGT1, CASP7, TLR3, LRRTM2, AGPAT3, ANO4, ITGA10, PIR, PCDHB14, LAMP3, OPTN, FASN, LGALS9, SH3YL1,
NXPE3, SPATA13, SMG7, CX3CL1, PDIA6, TIMMDC1, ERVK3-1, VPS13D, ANXA9, STAC, RIGI, SERPING1, CBR3, STX17, TAPBPL, EXOC1L, IGBP1, APOL2, PSMA5, CADPS2, ERP27, CXCL10, CD74, NCOA2, HERC5,
TRERF1, ANXA10, SLC7A2, HLA-B, TGM2, NRN1, OR6J1, IRF8, CARD16, PCDHB1, MID1IP1, DTX3L, DENND2D, KARS1, RUFY4, SEC14L2, STARD13, HERPUD1, LPCAT1, THEMIS2, PLSCR1, PNMA2, MORC1, KCNIP4, STK32A,
MOCOS, AK2, IFI6, EEF2K, MAT1A, DRAM1, SSTR2, ELFN2, GMPR, RNF144B, POPDC1, IRAK3, UGT3A2, LGALS12, WDFY4, APOL6, CNTNAP3, FAM209A, C11orf87, PLCH1, BTN3A1, IKZF1, PSME1, MBD5, MXRA5,
PTGFR, BCL2L13, SCN9A, PARD3, TMX4, IL12RB2, HLA-F, DIS3L, HLA-DRA, SNX25, EYA4, ANKRD34A, C6orf89, JAG1, IFI44L, RASGRP3, CTSO, HLA-DPA1, COL19A1, SPOCK1, RAG1, LRCH2, KCNMA1, IL20RA, TEX2,
DCC, KIF13A, TMCO4, GRM8, ATF3, PSMA3, ZKSCAN5, ALPK1, MYCBP2, LDB2, SLITRK3, FRAS1, TAS2R3, VANGL1, SCML4, ACVR1C, SYTL3, INPP1, SOX5, CDHR3, PML, HLA-DMB, RNF19B, GBP1, SNX19,
MAX, CEACAM1, PLEKHA2, TESK2, IFIT1B, ASPHD2, METAP2, ZNF250, SCPEP1, IFI44, GIT2, HLA-A, GCNT4, ANKEF1, ZFP36L1, NOD2, PAPPA, IL15RA, ITGA4, GANC, PSMA7, PDCD1LG2, CPAMD8, ANGPTL1, STC2,
POU2AF3, DPYS, CHGB, PPARGC1A, HNRNPC, ERVFRD-1, GSTO1, EPHA5, CFAP53, IL23A, PXK, TLDC2, C3orf62, TRIM25, THSD4, CCDC160, PRKCQ, APOBEC3F, IL15, ALDH8A1, TEKT1, DIPK1A, RABEPK, CASP6, TXNDC11,
FBXO39, SOCS3, H4C15, SLC8A1, APOL4, ENPEP, A2M, MEF2C, MLKL, HMCN2, SAMD9, CXCL13, BATF3, EPB41, IFIT3, SLC39A14, LNPEP, GARNL3, RIT2, GUCA1C, MX2, PCLO, SPATS2L, HELB, COL22A1,
CCL21, TGM3, BTN3A3, TMEM268, PARP14, GRK5, NEUROG2, CD47, DIXDC1, SMARCA2, SLC2A12, CALHM5, OSMR, VIPAS39, STARD8, TNFRSF14, ACOT13, EBF3, GFRAL, WARS1, WNT5A, CEP126, LYN, SHISAL1, UBFD1,
NSUN6, THSD7B, ACVR1, ANO2, BLTP3A, GIGYF2, HPCA, FMN2, RALGAPA2, DDX60L, CFI, IFNAR2, RAB29, PNKD, SIX1, BST2, TRIM22, C1S, KIAA0319L, SCN2A, MUSK, SPATA1, LAYN, IRF2, KLHL3,
ATP2B4, CNNM2, ARMCX2, MPPED2, MKRN1, DIO2, C4A, IRF1, LTAP1, IL12A, GBP4, PLPBP, DOCK10, NUB1, HLA-DRB1, PCCA, TNFSF10, MANBA, ACTA1, HSD17B7, NPTX2, CREM, SLC12A7, CLIC2, IL10RB,
SEPHS2, NIBAN1, TRANK1, CASP4, TRIM6-TRIM34, NUDT16, PLCB1, PLEKHA4, PARP10, FNBP1, NTN1, TRAPPC3, CDC26, GCC1, INSIG1, NR4A2, HLA-C, KIAA0040, TBC1D9, SAMHD1, JHY, HERC6, NOD1, N4BP2L1, OAS3,
PTN, PLXNC1, ARSJ, CETP, SLC37A1, COPA, SHROOM3, ANGPT2, IFITM1, TRAFD1, ADAR, CRYBG1, MLLT3, SH2D3C, CXorf38, CHSY1, IFIT2, ACACA, SPOP, LRATD1, SYNE1, APOL1, DDO, ADAMTS6, CREBRF,
LURAP1L, ADAMTS9, C1R, SPSB1, MYH15, TNFRSF10B, NUDT7, TDRD7, OAS1, ZNFX1, HRK, MICB, ANKFY1, MEGF11, NMI, PPP2R2C, ZMAT4, THSD7A, SLC7A14, FRMD4B, CFHR5, SLC41A1, HECTD4, KCNN3, BHLHE22,
ZNF438, IFIH1, ALPK2, PCGF5, TRIM38, SFRP1, IGFBP5, GLDN, UCP3, TNFRSF1B, GSTK1, C12orf42, HAS2, METTL3, NREP, TAC3, FYCO1, VWA5A, CNNM1, CDC42SE1, GRAMD2A, CYP4V2, RSPO1, LRRC17, NEK9,
TVP23A, PARP4, PATJ, SEC14L3, SMTNL1, AFF1, OAS2, BRINP3, BCO1, KICS2, PIK3AP1, APOB, IFNW1, PSME2, HEG1, C2CD2, STAT5A, SLC15A3, LAMA4, FAR2, JADE2, MAP7, ERAP2, VGLL4, TLE4,
FANCF, TLCD2, GDF10, MX1, BTN3A2, CASP1, SPZ1, PLEKHH1, CD33, TRIM5, SNTG1, THAP2, DMGDH, CFB, IDO1, PLAAT4, MAPRE2, KLHDC7B, IDH1, CA12, ASS1, N4BP1, GIMAP2, CERS2, ATL1,
DDR2, PSMA6, TENT5C, C4B_2, ADRA1A, ENOX1, HES7, PATL1, HSBP1L1, SHISA5, XBP1, FAM111A, IFITM3, SLC17A8, SLC24A4, TMEM62, ITK, LMO4, TVP23C-CDRT4, OR2B2, RAPGEF4, RAB27A, CMPK2, SUGP2, MOB3C,
CYP2J2, CMTR1, NPC1, VWC2L, IFI35, FAT4, RET, GAS1, PMP22, TRIM69, PMAIP1, ATP10A, STAT3, UTRN, XK, LARGE1, CHRNA3, PPIC, BATF2, DPYD, PPARA, TAPBP, UBA7, MTUS1, UGT1A7,
STAT2, CSAG3, RNF213, LAP3, C4orf33, SCGB1D1, BTG2, LRCOL1, PPM1K, ENKUR, FN1, CLVS1, IFI27, APOL3, STAT1, DES, INPP4A, SERGEF, DDX60, HNF4G, SIDT1, TRIM14, B2M, L3MBTL4, AMOT,
PARP9, SAMD9L, PIGV, MDGA1, SLC25A12, TCAF2, DHX58, DYNLT1, KHDRBS3, NRP2, LMAN2L

Down-regulated or lower (288):
SIRPG, GCG, SLC23A1, MRAP2, FAM171A1, A4GNT, SNED1, SSX2, SPRY1, DCAF16, ST6GAL2, SHISA2, NHERF4, ZNF850, CHRM5, PABPC4, ZNF649, GPLD1, AGO2, SERTAD4, AMOTL1, SRSF8, TUBB6, RBM12, CHRNA9,
TIAM1, A4GALT, BMP8B, ELL2, ALG14, RAB40B, KCNQ3, TPM1, ARG2, PRKCA, MYB, TMOD1, KCTD10, JCAD, ANO3, PLEKHM3, FKBP1C, TMSB4X, TP53TG5, STPG3, RERG, SERPINB8, RPL6, SGMS2, MEGF10,
CBLN2, CCDC80, FGF5, FMNL3, XKRX, DOCK5, ARHGAP20, EVA1C, MSX2, GPR37, KCNH1, PCDHB3, ACTG1, ATP13A5, CORO2B, RNF125, ZIC1, C1orf198, COQ7, FREM2, LITAF, TCEAL5, CHST9, BCL2, MYH10,
RBM3, POU6F2, REXO5, PODN, CTSV, SLC35E3, HNRNPA0, RBMX, MAOA, LMTK2, GPATCH8, SAMD4A, ASPNAT, LRRC4, EEF1B2, SPON1, CCNY, TET3, ADI1, RBM28, PCDHGA7, PRR11, NRIP3, ADAM12, SACK1D,
TIMP2, CIRBP, DCUN1D2, UNC119B, ZNF473, MATN2, ZNF726, GAP43, NAP1L3, BAG1, E2F8, TMEM87B, RD3, NEDD9, ZFTA, SDSL, ZC3HAV1L, NSG1, IRF6, MUC19, FOXO3B, ANKRD44, NEFM, UNK, LRGUK,
RNASEH1, PPIA, FLT1, UPF3A, ZCCHC12, ENOSF1, TMEM200B, CREB3L2, ZBED3, NIPAL4, ID4, COLEC12, LONRF2, CBX8, WDR33, PCDHAC1, CCDC3, DOP1B, DRGX, USP49, TRIB2, SLC1A2, ABTB3, VIM, CRYM,
RGS12, SYT16, AGAP1, SDC4, ACTR3B, SRSF5, BMP2, EXOSC6, MYO16, SUMF1, CLSTN2, PRR16, ZNF595, CNKSR3, DMAC2L, KLHDC8A, GNG14, C1orf146, MSANTD3-TMEFF1, PLAAT1, IRS2, FAM167A, CMTM4, LRRN1, MTURN,
NANOS1, CDH11, BPIFB1, FAM219B, TIMM23B, ZNF185, GREM1, CAPN2, FILIP1L, WSB2, ZNF778, HPCAL4, TGM4, ZNF77, DDC, NFYA, SUMO2, CAMSAP1, POU3F3, SNX30, BORCS5, DIAPH1, C1orf105, LRRC15, PCDH10,
PMEPA1, PSPC1, ONECUT3, FZD4, PHF21B, NHSL1, FRMD7, PTPRE, ADGRA3, EFHD1, CALCB, KCNMB4, GSE1, ORC6, KCNN2, PTGS1, ST8SIA2, SP8, CERK, SIK2, FAM13A, LANCL2, ANKH, BRINP1, SGK1,
KCNH8, MMP25, MYO1D, EIF3L, OR2AP1, ATP1B2, SOX6, TMEM18, ELAVL1, ACO1, NEFL, ARB2A, ADORA2B, MALL, FAM168B, FOXG1, TJP2, HBEGF, TRIM55, NDRG2, ADGB, NT5DC4, CHRAC1, PHLPP2, HNRNPA1,
CGNL1, HNRNPAB, CENATAC, TIAM2, CYP27C1, GRID2, VCL, BEX5, DCX, ZNF792, CXCL12, CCND1, RANBP1, TXNL4A, SUSD5, LDLRAD3, PLD5, CLMN, PCGF3, SLC25A21, ZBTB8A, ZBTB2, FHL2, ACBD6, LCNL1,
ARHGAP19, VSIG2, XYLT1, H4C15, NSG2, BMX, BMP3, RP9, CDCA7, NT5C1A, TENM3, RFLNB, PAQR5

Study: GSE155031
